Organism: Homo sapiens
Source: Enrichr library LINCS L1000 Chem Pert
Set type: genes differentially expressed after treatment with a drug or compound
Resource: https://clue.io/

Up-regulated or higher (41):
- AARS1 (alanyl-tRNA synthetase 1)
- ADIRF (adipogenesis regulatory factor)
- ASNS (asparagine synthetase (glutamine-hydrolyzing))
- ATF4 (activating transcription factor 4)
- ATP6V1D (ATPase H+ transporting V1 subunit D)
- BIK (BCL2 interacting killer)
- CHAC1 (ChaC glutathione specific gamma-glutamylcyclotransferase 1)
- CTSZ (cathepsin Z)
- CXCL9 (C-X-C motif chemokine ligand 9)
- DDIT4 (DNA damage inducible transcript 4)
- DEPP1 (DEPP autophagy regulator 1)
- EPRS1 (glutamyl-prolyl-tRNA synthetase 1)
- GARS1 (glycyl-tRNA synthetase 1)
- GATA6 (GATA binding protein 6)
- HERPUD1 (homocysteine inducible ER protein with ubiquitin like domain 1)
- IARS1 (isoleucyl-tRNA synthetase 1)
- IDO1 (indoleamine 2,3-dioxygenase 1)
- LAMP3 (lysosome associated membrane protein 3)
- MDFIC (MyoD family inhibitor domain containing)
- MTHFD2 (methylenetetrahydrofolate dehydrogenase (NADP+ dependent) 2, methenyltetrahydrofolate cyclohydrolase)
- MYO6 (myosin VI)
- NUPR1 (nuclear protein 1, transcriptional regulator)
- PCK2 (phosphoenolpyruvate carboxykinase 2, mitochondrial)
- PHGDH (phosphoglycerate dehydrogenase)
- PLAAT3 (phospholipase A and acyltransferase 3)
- PMAIP1 (phorbol-12-myristate-13-acetate-induced protein 1)
- PRSS2 (serine protease 2)
- PSAT1 (phosphoserine aminotransferase 1)
- PSPH (phosphoserine phosphatase)
- RGCC (regulator of cell cycle)
- RPP38 (ribonuclease P/MRP subunit p38)
- SLC1A4 (solute carrier family 1 member 4)
- SLC7A1 (solute carrier family 7 member 1)
- SLC7A5 (solute carrier family 7 member 5)
- SMC1A (structural maintenance of chromosomes 1A)
- SORL1 (sortilin related receptor 1)
- SPINT2 (serine peptidase inhibitor, Kunitz type 2)
- TARS1 (threonyl-tRNA synthetase 1)
- TM4SF1 (transmembrane 4 L six family member 1)
- TMPRSS3 (transmembrane serine protease 3)
- TOM1L1 (target of myb1 like 1 membrane trafficking protein)

Down-regulated or lower (32):
ST3GAL5 DHRS2 CDC20 BMP2 BEX1 RELN TF SPP1 CXCL8 MARCKSL1 ARHGEF40 PLIN2 MARCKS SDC2 PENK CCL20 HBB PTGS2 ID1 CCP110 IGFBP5 IGFBP3 FABP7 SDC1 SCG2
CD24 CYBA GPX3 PDE4B LYN KRT7 POSTN

Gene list: LJP006 PC3 24H-HG-6-64-01-0.37
